# CRCGN017_MCF10A.TP53.M_24H:E15

Organism: Homo sapiens
Source: Harmonizome dataset Carcinogenome Chemical Perturbation Carcinogenicity Signatures
Set type: small molecule perturbation
Association: gene-small molecule perturbation associations by differential expression of gene following small molecule perturbation
Measurement: gene expression by L1000 assay

emodin 5.61 um perturbation at 24 h in MCF10A.TP53.M (Carcinogenome)

Increased expression (14):
ADO CXCR4 SLC37A4 AGR2 NFKBIE BMP4 SPAG4 ABL1 DCUN1D4 ZMIZ1 NRBF2 PCDHB11 P4HA1 PCK2

Decreased expression (19):
NUP85, POLR2I, PCNA, PSMB8, HSPA1A, SAP30BP, SUMO4, TUBA4A, KCTD2, PSENEN, MRPS7, LDHD, TBCB, CTCF, LLGL2, GPBP1L1, GRB2, PPP2R5E, FDXR
